VU-0405166-2
Homo sapiens, Enrichr library LINCS L1000 Chem Pert Consensus Sigs

Set type: genes differentially expressed after treatment with a drug or compound
Resource: https://maayanlab.cloud/sigcom-lincs/#/Download

Up-regulated or higher (246):
ACSM3 ACVR1B ADH5 AHNAK2 AIM2 AKAP12 ALDH1A3 ALOX15B AMDHD2 AMOTL2 ANK2 ARID5B ARL4A ASH2L ATF3 ATP2B2 ATP6V1D AUTS2 BACH2 BCL2A1 C1R C1RL C1S CALCOCO2 CAV1
CCL18 CCL2 CCN3 CCNF CD200 CD9 CDH3 CEACAM1 CENPU CEP63 CFD CHD7 CHEK1 CHN1 CKB CLCA1 CLTB COG5 COL6A1 COMP COPS2 COX6B1 CPSF1 CREBL2 CRIP2
CST1 CXADR CYCS DACH1 DDAH2 DDHD2 DGLUCY DHRS3 DTL DUSP2 E2F8 EGFL6 EIF2S3 EIF4G1 EIF5B EMP1 EMP2 EMX2 ENO2 ENPP2 EPHB2 EPHX2 EPS15 ERGIC2 ESPL1
ETHE1 FABP1 FABP4 FABP6 FAM13A FAM162A FAR2 FBLN1 FGF9 FHOD3 FLNB FOSB FSD1 GABRE GALNT12 GGPS1 GLDC GOLGA8A GPI HBB HEATR1 HEPH HIGD2A HILPDA HMG20B
HOXA10 HOXB7 HPGD HS2ST1 HSD11B1 HSD11B2 HSD17B4 IGF1 IGFBP2 IGFBP5 IGSF3 INA ITGA6 ITPK1 JUND KIF5C KLHL9 KRT1 LAMA4 LEF1 LGR5 LMO3 LRBA LRRN3 LTB
MAGEA3 MAGEA6 MAOA MAP2K6 MCOLN1 MECOM MGP MICU2 MKNK1 MME MMP12 MPPED2 MRPL42 MSLN MYO5C N4BP2L2 NAXD NDN NDNF NDRG1 NDST1 NDUFA9 NFIC NOP53 NR2F6
NR4A2 NRCAM NUDT15 NUPR1 NUSAP1 PALM PCK1 PCLO PCOLCE2 PCP4 PDCD4 PDHX PENK PGAM1 PI4KA PLA2G2A PLCB1 PLPP1 PLTP PMM2 POLG2 POLR1D POU4F1 PPL PRAME
PRKACB PRPF19 PRSS21 PTGIS PTPRO PUF60 RAD23B RAD51 RBM6 RCN1 RFC3 RIPK4 RNF14 RNF43 ROCK2 RRAGD RRS1 RUBCNL SAP18 SCD SCGB1D2 SCNN1A SELENBP1 SEMA3C SEMA3F
SEMA4C SERINC5 SERPINF1 SHROOM2 SINHCAF SLC26A2 SLC26A3 SLC5A6 SLC6A8 SLC7A1 SMC1A SMYD2 SORBS1 SORD SOX17 SPARCL1 SPINT2 SPON1 SPON2 SREBF1 SSBP3 ST6GAL1 STAT1 STMN2 SULF1
SYT1 TARP TFF3 TGFBR3 TGM2 TMEM45A TMSB15A TNFAIP8 TRAPPC3 TRIM2 TXNDC9 UBE2J1 UBL3 UGP2 UTP14A VDAC3 VDR VPS28 VWA8 WFDC2 YPEL5

Down-regulated or lower (249):
CYP1B1, APOC1, ANXA10, AKR7A3, ARHGAP29, TMEM267, STUB1, HSPA1A, KCNJ16, CREB3L1, MYBPC2, CCN2, SERPINA3, TNNI1, PSPH, GCLM, S100P, JAG1, LGALS2, CKM, GSTA1, EIF1AY, IKZF1, MYL2, AZGP1,
MTERF3, DAPK1, HNRNPH1, CREB3L2, LST1, CPE, HAMP, DNAJB1, BAX, YTHDF1, ZNF217, ZSCAN18, RPS4Y1, ENPP1, TTN, PYCARD, LYPD1, TXNRD1, IFRD1, TIMP1, CRY1, SLC7A11, KCNE4, ARMCX2, CRK,
ZBTB38, AHR, PROM1, IER5, HMGCS1, ID1, SCG5, AKR1B10, ZNF512B, EDNRA, LEPROT, DPYSL2, SCG2, ANXA1, PPP1R3C, ATP6V1G1, NRP1, PLXNC1, OLFML2A, HSPA6, TNFAIP6, PDZK1, RAB1A, LY86, TGFB1,
TREM2, CPB1, IGF2BP3, TFPI, ADAM28, SLC16A4, MMP7, DDX3Y, KLF6, RHOC, RIN2, SEC24D, CX3CR1, SLC44A4, SRGN, BCAS1, VNN1, CLIC5, MBP, POSTN, B4GALT4, AFP, BEX1, CD99, XBP1,
TOB2, SRC, TAGLN2, EDN1, DDIT4, EIF5A, IDI1, SRPX, SLC4A4, APH1A, ICAM2, CDC20, PTHLH, DYNC1LI2, DLC1, LXN, FABP7, LTF, HES1, SHB, EFHD2, GABRP, PADI2, FMO2, LILRA2,
KDM5D, ENC1, ENG, KLF10, NEU1, TMEM176B, FGL2, CORO1A, RPL26, RNF19B, LMO2, PEG10, LGALS1, MDM2, ABCC3, ATP7A, TNNT1, BBX, ID3, GALNT14, TM4SF1, E2F2, NKX2-2, ZNF721, PEG3,
PDE4DIP, DLK1, TSPAN13, ANPEP, S100A6, MCL1, ADAM9, SGMS1, ARMCX3, CPVL, ANOS1, TMEM176A, STRN3, HEY1, PHC2, HMOX1, F3, TCTA, ATP8B1, SERPINB2, MB, ETS2, DNAJB14, SLN, SIX1,
STK17A, LY96, ARMCX1, IFI44, GUCY1A1, MN1, CST3, SGK1, NQO1, MT1E, KRT19, ENO3, SPRR3, F2RL1, BAG3, DHRS2, TRIO, CDS1, PTPRN2, PTPRE, SERPINA1, WWTR1, RSRP1, ATXN7, RYBP,
MYL1, LYN, BASP1, HSD17B2, METTL9, IFI44L, ELOVL1, MYH10, TMEM14A, HEXB, GNA15, KLHL41, PAK1, PRSS1, SPATS2L, CD48, OGFRL1, S100A11, KCTD12, DNAJB4, PLK2, PRDX4, AGR2, NR1D2, PLAT,
PID1, TYMP, PLAC8, MYBPC1, DCK, TXNIP, SLC7A5, ACAT2, LYZ, SUMO3, GALC, CYBA, CDKN1A, AQP4, UBB, CYP51A1, GPC3, MAP3K7CL, RNF167, SLC6A14, TNNI2, EIF2AK3, ATP2B1, CLEC7A
